CYP17A1
Homo sapiens, Harmonizome dataset LINCS L1000 CMAP CRISPR Knockout Consensus Signatures

cytochrome P450, family 17, subfamily A, polypeptide 1. This gene encodes a member of the cytochrome P450 superfamily of enzymes. The cytochrome P450 proteins are monooxygenases which catalyze many reactions involved in drug metabolism and synthesis of cholesterol, steroids and other lipids. This protein localizes to the endoplasmic reticulum. It has both 17alpha-hydroxylase and 17,20-lyase activities and is a key enzyme in the steroidogenic pathway that produces progestins, mineralocorticoids, glucocorticoids, androgens, and estrogens. Mutations in this gene are associated with isolated steroid-17 alpha-hydroxylase deficiency, 17-alpha-hydroxylase/17,20-lyase deficiency, pseudohermaphroditism, and adrenal hyperplasia. [provided by RefSeq, Jul 2008] (NCBI Entrez Gene Database, 1586)

Link: https://ncbi.nlm.nih.gov/gene/1586
Set type: gene perturbation
Association: gene-gene associations by differential expression of gene A following perturbation of gene B
Measurement: gene expression by L1000 assay

Increased expression (250):
MMP7, SLC5A6, GABRP, ACTA2, XIC, PRAME, ALCAM, POSTN, CEMIP, TNFAIP3, MGP, CALB1, PRKCA, IKBKE, TESC, LAMC2, HS2ST1, CXCL5, NT5E, NEBL, CXCL8, CLEC11A, EPCAM, RARRES1, CYP1B1,
LPP, JAK1, AREG, SERPINA1, RAMP1, A2M, HOMER1, LBH, CCN2, PACSIN3, PTGES, CLDN8, IL2RG, GPRC5A, ELF3, PLAUR, ALDH1A3, ZYX, PCDH9, CDH3, SRPX2, PLIN3, SORBS2, ELF5, PHLDA1,
YBX3, DSP, GUCY2C, NEDD9, ITM2A, DPEP1, BPIFA1, TRPM4, TARBP1, PODXL, KRT15, COG7, VEGFA, KCNN4, KRT7, TFF1, DLK1, THBS2, COCH, ALDH5A1, NTRK2, ISLR, DHRS3, CRYBG1, PEG3,
SMARCD2, DNAJC7, TSPYL5, GREB1, PDE4B, ABHD2, STAT3, MED22, CYP24A1, BCL3, MYBPC1, SLC2A3, PCSK1N, LYN, GMDS, MYO6, COL9A2, SH3YL1, ACOX2, SLC39A8, PSD3, AGR2, CCL5, KDM3A, CACNA1D,
TMX4, SPRED2, ROBO1, RCAN1, SLC6A14, BGN, GALNT11, SF3A2, PIP, LRP4, MYB, SLC7A5, PPM1H, TUBB2B, TMED9, SLC12A2, SERPINA3, PLEKHB1, TRAPPC12, BSPRY, SMARCA2, RNASET2, COL15A1, BRINP3, CIAO3,
IRF6, SIM2, GABARAPL1, ICA1, MARCKSL1, ECM1, ACAA1, ANO1, BPHL, LGR5, PRKCH, PABPC3, CST1, LGMN, DDAH1, AKAP12, TRAF4, PLLP, DNAJC10, EYA2, MCF2L, TGFBR3, SOX10, TUBB2A, EMILIN1,
WIF1, ZMAT3, IPO13, TWF2, RAB25, BCR, EEIG1, AZGP1, ACAN, MAPK1IP1L, INHBA, APOD, PLCB1, FKBP10, LGALS9, SLC1A1, RELB, SLC67A1, DHTKD1, IL17RB, MMP12, CTPS1, TCIM, MACF1, VCAN,
PLXNA1, TCN1, AGTPBP1, ZFP36L2, CD81, FLNA, TAOK3, FGF1, MOXD1, NUP133, TGFA, RAB15, TMC5, DLST, ATXN1, TCF7, SFRP4, B4GALT4, EGR2, ATP1A1, TXLNA, CCL20, NDRG2, CXCL3, JAG1,
ARHGAP26, AMACR, PTDSS1, HOMER3, SIGIRR, HIVEP2, MUC5B, COBL, BCL2A1, GOLGB1, YLPM1, SOBP, SLC22A3, FAM171A1, CRABP1, TCAF1, MAT2A, GSDME, VLDLR, ZNHIT6, SERPINA5, COPA, ZNF266, ACP6, CAPN6,
TSPAN1, PRSS21, COL6A3, EPRS1, BOP1, PTPRA, EMP1, ST8SIA1, SULF1, PIK3C3, WWTR1, HSPH1, ECPAS, PMEPA1, SMAD2, SLC35D2, CXCL1, SLC12A1, MYH11, SOX4, PABPC4, ABLIM1, CHD7, PDIA6, TACSTD2

Decreased expression (249):
DNAJA3, CA2, CLU, JCHAIN, PRDX2, CD36, CXCL10, ADIRF, CXCL9, CXCL14, SST, BEX1, DCK, CXCL11, PRKAR2B, SSBP2, CPA3, FIS1, FOXF1, HSPB8, ID1, TSPAN13, PLA2G2A, MT1E, RPA3,
TMSB15A, PLK2, LDOC1, FGL2, NMU, CPE, PFKM, CPB1, IDO1, SPON1, STMN2, VCAM1, CCNG2, AKR1C3, CITED2, RNASE1, TMT1A, ATP6V1D, CHAC1, PLXNC1, EVI2A, GPX3, FKBP1B, LY96, LRRC17,
ASS1, RARRES2, SAMSN1, CYB5A, HBB, SNCA, ENPP2, PRSS3, HHEX, TMEM126B, ZG16, TRMT112, CXCL13, CD40, ATP6V1C1, CCL8, CAPZA2, CAV1, ARHGAP29, S100A4, HBD, FAM13A, EIF1AY, MMP1, HOXB2,
TBC1D9, PCLAF, AQP1, CYBRD1, RPS4Y1, XPO7, PPL, BMP2K, DAAM2, TENT4A, PCK1, RIDA, S100A9, CREB1, BANK1, SOWAHC, MFAP4, SPINK1, LGALS13, CPVL, FABP5, SELENBP1, LAMTOR3, PLAAT3, POLE2,
IMPA2, ADAMDEC1, MED28, GNAO1, RGS5, SCARB2, CLGN, SFN, CKS2, CFH, CLEC2B, CLCA4, SERPINB8, PPP1R3C, NXN, ZBTB18, S100A8, NDUFB3, CLC, AKR1B10, FABP4, TUBA4A, NPY1R, SCAND1, DCLK1,
SMPDL3A, PHACTR2, ARG1, LAPTM4B, CLIC2, RSAD2, RCHY1, SLC30A1, HSD17B2, COMMD10, SERPING1, GULP1, MT1M, IL13RA2, NNMT, TNNT1, TSPAN7, TPSAB1, CHI3L1, CA4, MAT2B, FKBP11, ARPC1A, FRZB, TXNDC9,
DSE, NPTX2, ALOX5, SLC38A2, CLCN3, ABHD3, C1D, BEX4, CYBB, TFEC, EZR, SELENOP, ITGAE, GNG10, COX7B, ADH1B, RND3, XK, GJA1, SAP30, PDGFA, EGLN3, MDFIC, LSM5, HAUS3,
PLEKHF2, ISCA1, CCL19, CRIP2, AMOTL2, LOX, WTAP, FGFR3, SEPTIN10, RAP2B, CTBP1, ITGA7, GCG, NSG1, ATP5ME, DCTN6, ATF1, SEMA6A, PAN2, IGF2BP3, MAPK6, RBX1, ABCC4, HMGN5, TMEM14A,
CLEC4A, CASP1, GET1, TMEM70, CDK11A, ANXA3, MNDA, LYZ, HINT1, TBCC, GNG11, PRIM1, TSPAN12, MEIS1, PCDH17, C6, CCNH, GIN1, ETS2, LY6E, C1GALT1C1, CSF2RB, GUCY1A1, GLRX5, COMMD8,
AP3S1, LST1, SLC26A3, FUT8, BMP4, DUSP5, TFAP2A, HERPUD1, FST, GSTA1, AURKAIP1, SLC6A3, APOBEC3G, ASPA, STOM, KCNJ2, PDGFD, AHSP, MMP2, PPIC, SLITRK5, RAB1A, HK2, PDCD10
